Organism: Homo sapiens
Source: Harmonizome dataset LINCS L1000 CMAP Signatures of Differentially Expressed Genes for Small Molecules
Set type: small molecule perturbation
Association: gene-small molecule associations by differential expression of gene following small molecule perturbation
Measurement: gene expression by L1000 assay

Increased expression (82):
- TXNRD1 (thioredoxin reductase 1)
- SHMT2 (serine hydroxymethyltransferase 2)
- RRAGD (Ras related GTP binding D)
- APOD (apolipoprotein D)
- FHL2 (four and a half LIM domains 2)
- FOSL1 (FOS like 1, AP-1 transcription factor subunit)
- MT1M (metallothionein 1M)
- STC2 (stanniocalcin 2)
- ARHGEF2 (Rho/Rac guanine nucleotide exchange factor 2)
- SERPINE1 (serpin family E member 1)
- STEAP1 (STEAP family member 1)
- FGFR1 (fibroblast growth factor receptor 1)
- SOX4 (SRY-box transcription factor 4)
- BGN (biglycan)
- ATP8B1 (ATPase phospholipid transporting 8B1)
- ZBTB16 (zinc finger and BTB domain containing 16)
- SQSTM1 (sequestosome 1)
- KYNU (kynureninase)
- ZNF160 (zinc finger protein 160)
- DEPP1 (DEPP autophagy regulator 1)
- CD9 (CD9 molecule)
- CHI3L1 (chitinase 3 like 1)
- TBC1D8 (TBC1 domain family member 8)
- SLC7A1 (solute carrier family 7 member 1)
- DUSP5 (dual specificity phosphatase 5)
- CD55 (CD55 molecule (Cromer blood group))
- TOMM34 (translocase of outer mitochondrial membrane 34)
- ADORA2B (adenosine A2b receptor)
- MAFF (MAF bZIP transcription factor F)
- LRP10 (LDL receptor related protein 10)
- NIBAN1 (niban apoptosis regulator 1)
- GLG1 (golgi glycoprotein 1)
- CLEC2B (C-type lectin domain family 2 member B)
- WARS1 (tryptophanyl-tRNA synthetase 1)
- GPRC5A (G protein-coupled receptor class C group 5 member A)
- DBN1 (drebrin 1)
- MGP (matrix Gla protein)
- GRB10 (growth factor receptor bound protein 10)
- CRISP3 (cysteine rich secretory protein 3)
- PTX3 (pentraxin 3)
- MTHFD2 (methylenetetrahydrofolate dehydrogenase (NADP+ dependent) 2, methenyltetrahydrofolate cyclohydrolase)
- CLGN (calmegin)
- TIMP1 (TIMP metallopeptidase inhibitor 1)
- CITED2 (Cbp/p300 interacting transactivator with ED-rich tail 2)
- EPHA2 (EPH receptor A2)
- MYO6 (myosin VI)
- AKAP12 (A-kinase anchoring protein 12)
- RIOK3 (RIO kinase 3)
- YBX3 (Y-box binding protein 3)
- CYP4B1 (cytochrome P450 family 4 subfamily B member 1)
- DDIT3 (DNA damage inducible transcript 3)
- BCAT1 (branched chain amino acid transaminase 1)
- RBM47 (RNA binding motif protein 47)
- CTH (cystathionine gamma-lyase)
- SQOR (sulfide quinone oxidoreductase)
- SAT1 (spermidine/spermine N1-acetyltransferase 1)
- USP22 (ubiquitin specific peptidase 22)
- MAPK13 (mitogen-activated protein kinase 13)
- DDIT4 (DNA damage inducible transcript 4)
- TFPI (tissue factor pathway inhibitor)
- CFLAR (CASP8 and FADD like apoptosis regulator)
- ABHD2 (abhydrolase domain containing 2, acylglycerol lipase)
- PLAAT3 (phospholipase A and acyltransferase 3)
- TFAP2B (transcription factor AP-2 beta)
- S100A11 (S100 calcium binding protein A11)
- BLTP2 (bridge-like lipid transfer protein family member 2)
- ICAM1 (intercellular adhesion molecule 1)
- PHLDA1 (pleckstrin homology like domain family A member 1)
- EIF4EBP1 (eukaryotic translation initiation factor 4E binding protein 1)
- DUSP6 (dual specificity phosphatase 6)
- ATF5 (activating transcription factor 5)
- INPP1 (inositol polyphosphate-1-phosphatase)
- PCK2 (phosphoenolpyruvate carboxykinase 2, mitochondrial)
- F2RL1 (F2R like trypsin receptor 1)
- ASNS (asparagine synthetase (glutamine-hydrolyzing))
- LAMB1 (laminin subunit beta 1)
- PSAT1 (phosphoserine aminotransferase 1)
- GABARAPL1 (GABA type A receptor associated protein like 1)
- PHGDH (phosphoglycerate dehydrogenase)
- TM4SF1 (transmembrane 4 L six family member 1)
- 1060P11.3
- FABP4 (fatty acid binding protein 4)

Decreased expression (64):
CXCL9 NR1H2 HMGCS1 IMPA2 MATN2 SLC25A1 PCP4 FHL1 ARPP19 KDELR2 CTSZ MSRB2 EFEMP1 KAZN OSBPL10 PPP1R3C PPIC SULF1 H1-0 MCAM MFAP5 DIPK1A HSPB1 LGR5 CYP51A1
CSRP2 THY1 GPSM2 GJA1 CCNA2 SKP2 IDI1 MSMO1 BIRC5 CXCL12 B3GNT1 MELK TCFL5 CDK1 CAP2 CXCL14 RPIA MPC2 ADI1 ITGAE SCD SQLE POLE2 PXMP2 BZW2
GINS1 ASRGL1 PSRC1 PDE4B ACAT2 CDKN3 VCAN SPON1 ABCG2 TOP2A HMOX1 HSPA2 PBK PLEKHJ1

Gene set: BRD-K03406345_azacitidine_HEPG2_24_h_3.33_um
